Organism: Homo sapiens
Source: Harmonizome dataset LINCS L1000 CMAP Signatures of Differentially Expressed Genes for Small Molecules
Set type: small molecule perturbation
Association: gene-small molecule associations by differential expression of gene following small molecule perturbation
Measurement: gene expression by L1000 assay

Increased expression (56):
SLC2A3, MMP12, KRT5, CEACAM1, VLDLR, NFIL3, CP, HK2, P4HA1, PFKFB3, TXNIP, BCL11A, GPM6A, BHLHE40, MXI1, CCND2, GPI, TMEM45A, CA1, CA12, MUC5B, SLPI, ENO1, AK4, BNIP3,
CLU, EPN2, ANOS1, KDM3A, SLC2A1, BNIP3L, PDZD2, RALGDS, PGM1, LGALS8, SLC16A3, PGK1, CA9, YWHAE, COXFA4L2, P4HA2, SLC6A8, SIK1, ADM, XIST, HILPDA, ZNF91, HK1, PKM, VEGFA,
TMEM158, NDRG1, TPD52, FAM162A, ENO2, DDIT4

Decreased expression (21):
1060P11.3, ADIRF, ALDOB, AREG, CD93, CYP4B1, DKK1, EREG, HOXA5, HOXC6, ID3, IL1R1, ITGBL1, JPT1, MOK, NUP85, OLFML2B, PLK1, PNMA1, SPINK1, TFPI

Gene list: BRD-K49094915_-666_HA1E_6.0_h_10.0_um
